Signature: 4 HT
Species: Homo sapiens
Database: PTMsigDB
Category: sites that change under a treatment, curated by PhosphoSitePlus

Proteins with sites that go up (4):
- MAPK1 (mitogen-activated protein kinase 1): T185 up; Y187 up; PMID 17283137, 17157789, 17615152, 14676826, 17906618, 19935718 and 3 more
- H2AX (H2A.X variant histone): S139 up
- ESR1 (estrogen receptor 1): S118 up; PMID 17615152, 12118371, 10949034, 17157789, 17047081, 18372406 and 2 more
- MAPK3 (mitogen-activated protein kinase 3): T202 up; Y204 up; PMID 17283137, 17157789, 17615152, 11043579, 14676826, 17906618 and 3 more
